TLDC2
Homo sapiens, Harmonizome dataset CM4AI KOLF21J CRISPRi Gene Perturbation Atlas

TBC/LysM-associated domain containing 2 (NCBI Entrez Gene Database, 140711)

Set type: gene perturbation
Association: gene-gene perturbation associations by differential expression of gene A following perturbation of gene B
Measurement: gene expression by RNA-seq

Increased expression (288):
PRSS27, NDST4, FAM163A, RAG2, B3GALT4, MIEF2, C11orf16, ASMT, TOMM20L, SP100, IL18, SLC1A2, SLITRK3, P2RX1, PNMT, PROX1, TBXA2R, AQP9, CD300LF, CD86, TMEM269, LRRD1, RASGRF1, NICN1, DRC3,
ALDH1A2, LURAP1L, BTN1A1, NUDT4B, CPO, KRT15, C8orf74, CHRNB4, CFAP74, IQCJ, OR10A2, PCDHGB3, FOXA2, HGF, ENTHD1, GPR151, PRSS41, ZACN, ZDHHC5, PPBP, CXorf65, TMEM100, GPAT3, GMNC, GNRHR,
HBZ, MMP28, CYP26A1, PRDM12, CAPS, HMX1, LVRN, CLCF1, RAMP1, F2, RGPD4, CSTL1, CEP295NL, TUBB1, PLCH2, OPRL1, SSTR5, SLC9C2, SLC5A11, BRINP2, UBE2U, RAPSN, BSX, LHX1, SPMIP11,
BGN, C3AR1, UNC93A, MCHR2, GPX5, CAPN9, RHCE, RHCG, MNMIP1, OR2T8, POM121L2, FRG2C, GBP6, TMOD4, SLC7A13, SPMIP9, FAM240C, LOC124906010, SMIM35, MYMK, ELOA2, CABCOCO1, H2AC13, G6PC1, SEPTIN4,
VSIR, CEMIP2, RSPH4A, GRID1, IL31RA, WNT11, PCDHB10, WDR38, FOXD1, ERAS, FAM153A, RAET1E, KLHL35, COL19A1, HRH4, SLC6A18, C3orf80, OR8D4, TLR7, C1QTNF9B, GPR37L1, MAGIX, MMD2, GPR132, VCX3A,
MTMR11, PLB1, MYOC, LECT2, C1QTNF7, PGC, STKLD1, PRSS50, MAB21L3, CYS1, FIBIN, CCDC22, RSPH10B, PCDHGA4, PCDHGA1, PCDHGA2, SHISA8, WNT7B, VWA3B, CHI3L2, MEFV, SLC6A12, PDCD1, MFSD6L, MORC1,
DUSP23, RPA4, NACA2, IL17REL, KCNK9, SHOX2, EFCAB9, GCOM1, KLF1, KLK14, FNDC9, GSC2, POU4F1, KLHDC1, SERPINB8, KCNA2, KCNA5, GAS2L2, LRRN4, SFTA2, SYT5, SRD5A2, LY6G6C, PFN4, PSG3,
ARFRP1, UTS2B, CHIT1, ART1, CRYBA4, ANKRD55, KLHDC8A, TMEM31, CTSW, PRTN3, NOBOX, PGR, FOXS1, DDX4, GPR78, FAM81B, IL37, ANGPTL7, MT1M, MAPK8IP2, CD8B, TEX35, TNS2, APOL6, TMEM45B,
NLRP9, SPDYE2B, CHIA, GH1, DNAH8, DMBT1, PSD2, ASAH2, ABRA, ABCA10, A1CF, SYTL3, PLGLB1, NUTM2G, LRRC38, APOA1, KCNH4, PXT1, LPA, MEIG1, FAM162B, KIFAP3, FBXO46, NCF2, ACMSD,
H4C16, PSME2, FAM76A, SPCS2, PHC2, DIMT1, RPL29, PTTG1, SMURF1, HAPLN4, CCDC194, GLYATL2, WAS, RLIM, ZNF629, E2F4, DNAH10, MRPL38, CTNND2, VSIG1, DBN1, PWWP3A, NEK7, ZNF266, PPIE,
GRPEL2, ZSCAN1, SLC35F5, PPRC1, ACAT2, SF3A1, GLTP, PEX19, GLUD1, OSBPL6, NIP7, PFDN1, SARS1, MT1F, KLK13, SINHCAF, DRC8, MUL1, NOP16, ZBTB7B, WDR76, ZNF821, MAP3K7, BICD1, FAM151B,
MRM2, NSL1, STMN1, NR2F6, PLEKHA1, RFC4, MPHOSPH10, EDF1, RSBN1, PRDM2, DCLRE1B, PPDPF, IGDCC3

Decreased expression (119):
SHC2, MST1R, AMOT, SUMO4, DISP2, BRINP3, ASB18, PDE7B, PNMA6F, RNASE1, ELL3, FLNC, OTOGL, KCNH2, RAB39A, ELN, LOC122526780, TRPC6, IL11RA, CCDC163, NTMT2, PDS5A, ZNF446, PKHD1, C3,
CLDN23, SEMA3G, IFIT2, CAPN11, ACOT1, ZNF853, KIRREL2, PHOSPHO1, TNFRSF25, ZSCAN16, PAM, TMEM61, DCAF8, ELP5, ABI3, PCDH12, P2RX5, NTN5, ARHGAP20, ADRA2B, DUSP26, CCNI2, TOPORS, CREB3, RUMY2,
RAB24, LGI2, PGS1, SLITRK4, DDX6, PLXND1, SH3BGRL2, STAMBPL1, DLL3, RNF19A, CLASRP, EGLN2, RNF11, ALOX5, CNTNAP2, SPRED1, FGF2, COMMD10, NMT1, MAPK10, PARD3, DGCR8, PPP2CB, PPP1R1A, CD109,
SMARCA5, EPHA3, SLC22A23, ENDOD1, PPP6R1, LRP2, ZNF214, TTC6, ALYREF, MRPL45, ZMYM1, TNFAIP6, MAFF, JHY, MAN2A2, ZNF658, GCNA, RAC2, LSM14A, BAZ1B, PAK4, PVALB, ZNF334, XKR6, BOLA3,
COL23A1, VOPP1, PAK2, RRAGD, DCAF17, CCDC138, NDUFB2, CUL9, BORCS8, CEPT1, OSBP2, PRR14L, RAB3IP, FUT4, TSPAN17, PRKRIP1, ARL13B, B4GALT1, PSPC1
